Gene list: CPC007 HT29 24H-BRD-K88198340-10.0
Species: Homo sapiens
Database: Enrichr library LINCS L1000 Chem Pert
Set type: genes differentially expressed after treatment with a drug or compound
Resource: https://clue.io/

Up-regulated or higher (73):
- ABCA1 (ATP binding cassette subfamily A member 1)
- ACSBG1 (acyl-CoA synthetase bubblegum family member 1)
- ACTG1 (actin gamma 1)
- ACTN1 (actinin alpha 1)
- AKR1B1 (aldo-keto reductase family 1 member B)
- ALDOB (aldolase, fructose-bisphosphate B)
- ANKRD12 (ankyrin repeat domain 12)
- ANXA2P1 (annexin A2 pseudogene 1)
- APBB2 (amyloid beta precursor protein binding family B member 2)
- APOB (apolipoprotein B)
- ARHGAP28 (Rho GTPase activating protein 28)
- ARHGEF6 (Rac/Cdc42 guanine nucleotide exchange factor 6)
- ATP2B3 (ATPase plasma membrane Ca2+ transporting 3)
- ATRX (ATRX chromatin remodeler)
- B3GALT1 (beta-1,3-galactosyltransferase 1)
- BNC2 (basonuclin zinc finger protein 2)
- C11ORF48
- CANT1 (calcium activated nucleotidase 1)
- CCDC106 (coiled-coil domain containing 106)
- CCL19 (C-C motif chemokine ligand 19)
- CCNF (cyclin F)
- CD40 (CD40 molecule)
- CD81 (CD81 molecule)
- CDHR1 (cadherin related family member 1)
- CEBPD (CCAAT enhancer binding protein delta)
- CGGBP1 (CGG triplet repeat binding protein 1)
- CHRNA9 (cholinergic receptor nicotinic alpha 9 subunit)
- CLN3 (CLN3 lysosomal/endosomal transmembrane protein, battenin)
- DDIT4 (DNA damage inducible transcript 4)
- DDX19A (DEAD-box helicase 19A)
- DTNB (dystrobrevin beta)
- EDEM3 (ER degradation enhancing alpha-mannosidase like protein 3)
- EP300 (EP300 lysine acetyltransferase)
- ERAP1 (endoplasmic reticulum aminopeptidase 1)
- ERGIC3 (ERGIC and golgi 3)
- ERLIN1 (ER lipid raft associated 1)
- F13B (coagulation factor XIII B chain)
- FAM149B1 (family with sequence similarity 149 member B1)
- FDFT1 (farnesyl-diphosphate farnesyltransferase 1)
- FUT9 (fucosyltransferase 9)
- GDI2 (GDP dissociation inhibitor 2)
- HCN2 (hyperpolarization activated cyclic nucleotide gated potassium and sodium channel 2)
- HEXA (hexosaminidase subunit alpha)
- HLF (HLF transcription factor, PAR bZIP family member)
- INTS3 (integrator complex subunit 3)
- ITGA2B (integrin subunit alpha 2b)
- KCNJ1 (potassium inwardly rectifying channel subfamily J member 1)
- KRT4 (keratin 4)
- LOC100170939
- LSM14A (LSM14A mRNA processing body assembly factor)
- LYRM1 (LYR motif containing 1)
- P4HA2 (prolyl 4-hydroxylase subunit alpha 2)
- PHGDH (phosphoglycerate dehydrogenase)
- PKLR (pyruvate kinase L/R)
- PMM2 (phosphomannomutase 2)
- POLD4 (DNA polymerase delta 4, accessory subunit)
- POP4 (POP4 ribonuclease P/MRP subunit)
- PRPF18 (pre-mRNA processing factor 18)
- PTK2B (protein tyrosine kinase 2 beta)
- RAC2 (Rac family small GTPase 2)
- RPAP1 (RNA polymerase II associated protein 1)
- SH3BP5 (SH3 domain binding protein 5)
- SMC1A (structural maintenance of chromosomes 1A)
- SOX11 (SRY-box transcription factor 11)
- SULT1E1 (sulfotransferase family 1E member 1)
- SYNGR3 (synaptogyrin 3)
- VAV3 (vav guanine nucleotide exchange factor 3)
- XYLB (xylulokinase)
- ZNF839 (zinc finger protein 839)
- ZNF93 (zinc finger protein 93)
- ZNRF4 (zinc and ring finger 4)
- ZYX (zyxin)
- ZZEF1 (zinc finger ZZ-type and EF-hand domain containing 1)

Down-regulated or lower (82):
- ABCC8 (ATP binding cassette subfamily C member 8)
- ACRV1 (acrosomal vesicle protein 1)
- ACTB (actin beta)
- AGPAT5 (1-acylglycerol-3-phosphate O-acyltransferase 5)
- AMOT (angiomotin)
- AQP7 (aquaporin 7)
- ARMH3 (armadillo like helical domain containing 3)
- ARSD (arylsulfatase D)
- ATF4 (activating transcription factor 4)
- ATP6V0A1 (ATPase H+ transporting V0 subunit a1)
- ATP6V0E1 (ATPase H+ transporting V0 subunit e1)
- BABAM2 (BRISC and BRCA1 A complex member 2)
- BCAR3 (BCAR3 adaptor protein, NSP family member)
- BTF3P11 (basic transcription factor 3 pseudogene 11)
- C11orf58 (chromosome 11 open reading frame 58)
- CALU (calumenin)
- CAPN1 (calpain 1)
- CCL22 (C-C motif chemokine ligand 22)
- CDC16 (cell division cycle 16)
- CES3 (carboxylesterase 3)
- CHIC2 (cysteine rich hydrophobic domain 2)
- CHRNA3 (cholinergic receptor nicotinic alpha 3 subunit)
- CLEC5A (C-type lectin domain containing 5A)
- COA1 (cytochrome c oxidase assembly factor 1)
- COLGALT2 (collagen beta(1-O)galactosyltransferase 2)
- COMMD8 (COMM domain containing 8)
- COPS8 (COP9 signalosome subunit 8)
- CPSF7 (cleavage and polyadenylation specific factor 7)
- CREBBP (CREB binding lysine acetyltransferase)
- CTRL (chymotrypsin like)
- CWH43 (cell wall biogenesis 43 C-terminal homolog)
- DDB2 (damage specific DNA binding protein 2)
- DDX47 (DEAD-box helicase 47)
- DHRS12 (dehydrogenase/reductase 12)
- DPF2 (double PHD fingers 2)
- DPT (dermatopontin)
- DPYS (dihydropyrimidinase)
- DUSP3 (dual specificity phosphatase 3)
- EGFR (epidermal growth factor receptor)
- EPB41L1 (erythrocyte membrane protein band 4.1 like 1)
- ERBB2 (erb-b2 receptor tyrosine kinase 2)
- ERN1 (endoplasmic reticulum to nucleus signaling 1)
- FAM120A (family with sequence similarity 120 member A)
- FBXW4P1 (F-box and WD repeat domain containing 4 pseudogene 1)
- FERMT2 (FERM domain containing kindlin 2)
- FGA (fibrinogen alpha chain)
- FGFR2 (fibroblast growth factor receptor 2)
- FGFR3 (fibroblast growth factor receptor 3)
- FLJ42627 (uncharacterized LOC645644)
- GINS3 (GINS complex subunit 3)
- GNAI3 (G protein subunit alpha i3)
- GNAO1 (G protein subunit alpha o1)
- GOLGA1 (golgin A1)
- GPLD1 (glycosylphosphatidylinositol specific phospholipase D1)
- GPX1 (glutathione peroxidase 1)
- HFE (homeostatic iron regulator)
- HUNK (hormonally up-regulated Neu-associated kinase)
- IGFBP1 (insulin like growth factor binding protein 1)
- KIF14 (kinesin family member 14)
- LAGE3 (L antigen family member 3)
- LRRC41 (leucine rich repeat containing 41)
- LSR (lipolysis stimulated lipoprotein receptor)
- MYL9 (myosin light chain 9)
- NENF (neudesin neurotrophic factor)
- NFIL3 (nuclear factor, interleukin 3 regulated)
- NOS3 (nitric oxide synthase 3)
- NR4A2 (nuclear receptor subfamily 4 group A member 2)
- NTRK2 (neurotrophic receptor tyrosine kinase 2)
- NUP133 (nucleoporin 133)
- NVL (nuclear VCP like)
- OCEL1 (occludin/ELL domain containing 1)
- OXA1L (OXA1L mitochondrial inner membrane insertase)
- PLCB3 (phospholipase C beta 3)
- PTMA (prothymosin alpha)
- SPAG7 (sperm associated antigen 7)
- TACC2 (transforming acidic coiled-coil containing protein 2)
- TBC1D31 (TBC1 domain family member 31)
- TDRD3 (tudor domain containing 3)
- TEDC2 (tubulin epsilon and delta complex 2)
- WASF3 (WASP family member 3)
- ZSCAN18 (zinc finger and SCAN domain containing 18)
- ZWILCH (zwilch kinetochore protein)
